Experiment: EMX2 DEFICIENCY MOUSE GSE10216 CREEDSID GENE 634 UP
Species: Mus musculus (genes given as human orthologs)
Database: ChEA3 benchmark signatures
Content: genes that go up after a single transcription factor is knocked out, knocked down or overexpressed (GEO study)

Genes (296):
ABCG2, ACKR3, ADAMTS20, ADGRL2, AGPAT4, ALDH1A2, AMPH, ANKRD13A, ANKRD50, APLNR, APLP1, ARG1, ARPC2, ARPC5, ASB4, ATF1, ATP6AP1, ATP6V0C, ATP6V1F, ATP7A, B3GLCT, B4GALT6, BACH1, BAMBI, BCAP31,
BEND3, BEND4, BEX3, BEX4, BMP4, BMPER, BNC1, BNIP3, BPNT2, CACHD1, CALD1, CALR, CAPZA1, CAV1, CBLB, CD81, CDH11, CDK2AP1, CDKN1C, CHSY1, CKAP4, CLIC1, CLPTM1L, CNEP1R1, CNN2,
CNPY4, COL1A2, COL3A1, COX19, CSNK1A1, CSTF2T, CTTNBP2NL, CUL4B, CYP26B1, DACT1, DAD1, DAP, DCP2, DDX3X, DEGS1, DMAC1, DNAJC7, DNAJC9, DUSP6, DYNLL1, EEF1G, EEF2, EFEMP1, EFHD2, ELOB,
ELOVL5, EPHA7, EZR, F2R, FAM111A, FAM168B, FARP1, FAT1, FBN2, FEN1, FHIP2B, FHL1, FN1, FOXC1, FOXP1, FOXP2, FRMD4A, FSTL1, FUS, FZD2, GABARAP, GAS1, GATA6, GCLC, GJA1,
GJC1, GLI3, GLTP, GPX8, GSTA4, GXYLT1, H1-0, H2BC13, H3C2, HEXA, HMGB1, HMGB3, HMGN3, HNRNPH2, HOXA5, HOXA9, HOXD8, HOXD9, HSPA5, HSPD1, HYCC1, ID2, ID3, IFITM1, IFITM2,
IGF2BP2, IGFBP4, IGFBP5, INTS6, IRS1, ISOC1, ITM2A, JARID2, KBTBD2, KRTCAP2, LAMP1, LAMP2, LAPTM4B, LARP4B, LGALS1, LIMD2, LORICRIN, LOXL2, LRATD2, LRRC1, LRRN4, LXN, MANEA, MANF, MAP3K4,
MARCKS, MC2R, MEIS2, MEST, MID1, MKI67, MMP2, MT2A, MYADM, MYL7, MYRF, NATD1, NDUFB3, NDUFV3, NISCH, NME2, NR2F1, NR2F2, NREP, NRIP1, NRK, NRP1, NT5C, NUCLEOLIN, P3H4,
P4HB, PANK3, PBDC1, PCBP1, PCSK5, PDE3B, PDGFRB, PDIA6, PDZRN3, PFDN6, PHF5A, PHLDB2, PICALM, PKD2, PKDCC, PLOD2, PLP2, PLPP3, PMP22, POGLUT1, POLR2M, POSTN, PPIC, PPM1G, PPP2CA,
PRICKLE2, PROM1, PRXL2A, PTGR3, PTN, PTPRD, RAB14, RAB9A, RAP2C, RASL11B, RBMS3, RDX, RHOU, RNF145, ROBO2, RPL10, RPL18A, RPL19, RPL23A, RPL28, RPL39, RPL8, RPLP1, RPS11, RPS14,
RPS26, RRS1, SCARB2, SEPTIN7, SERPING1, SERPINH1, SHISA3, SLC38A4, SLC4A7, SMAD1, SMAD6, SMDT1, SMIM15, SNAI2, SNX3, SOX11, SPCS3, SQLE, SRSF5, ST8SIA2, STOX2, SWI5, TAB2, TAF13, TAX1BP3,
TBX18, TCEAL8, TCF21, TCF7L1, TCP1, TDG, TEAD1, TECR, TENM3, TES, TJP1, TLE3, TM4SF5, TMED9, TMEM126A, TMEM128, TMEM165, TMEM18, TMEM230, TMEM255A, TMEM50A, TMEM88, TMEM98, TMSB4X, TMTC2,
TMX1, TNNI1, TRIM28, TUBA1A, TWIST1, UBE2L3, UBP1, UGDH, UNC5C, UPF3B, UPK3B, VCP, VIM, WDR11, XBP1, XIST, YAF2, ZCCHC3, ZDHHC2, ZMIZ1, ZSWIM6
